# MECOM OE MOUSE GSE22434 CREEDSID GENE 1345

Organism: Mus musculus
Source: Enrichr library TF Perturbations Followed by Expression
Set type: genes differentially expressed after knockdown, knockout, mutation or overexpression of the named gene
Resource: http://www.ncbi.nlm.nih.gov/geo/

Up-regulated or higher (254):
Adamts1, Adat3, Prg3, Alkbh2, Alkbh7, Anks1, Ap2s1, Aprt, Aptx, Arhgdia, Arhgef39, Armcx1, Armcx6, Arpc4, Atg101, Atg2a, Atp23, Atp2b4, Atp5f1d, Atpaf2, Aup1, Aven, B4galt3, Bcat1, Bnip1,
Bst2, Camp, Ccdc61, Ccl17, Ccl5, Ccnk, Ccr7, Ccs, Cd3g, Cd7, Cd74, Cd79a, Cdc25b, Cdc37, Cdc42ep4, Cdkn2d, Cenpn, Chac1, Ciao2b, Cirbp, Ckb, Clec2d, Clic3, Clu, Clybl,
Cox6a2, Cox6b2, COX8BP, Cplx3, Crip1, Crispld2, Crybg1, Crybg2, Csad, Csrnp1, Ctnnd2, Cuta, Cyp26b1, Cyth4, Cytl1, Dctd, Dctn1, Dmap1, Dnmt3l, Dntt, Dusp4, E2f4, Efcc1, Egf, Eif3b,
Elof1, Eml2, Fam110a, Fastk, Fbp1, Fbxl15, Fbxl6, Fdxr, Fhl3, Fhod3, Fis1, Fitm2, Frmd8, Galk1, Galnt12, Gc, Gbp4, Gimap5, Gins2, Gipc1, Gjb3, Gna15, Gnat2, Gpn2, Gpr155,
Gpr68, Gprasp1, Gstt2, Gtse1, Hagh, Havcr2, Hcls1, Hnf1a, Hspbp1, Dap, Idi2, Igf2bp2, Il1f10, Il7r, Ino80e, Insl3, Insrr, Isyna1, Josd2, Jup, Kcne3, Kcnq1ot1, Kctd10, Klhl10, Klhl30,
Klhl41, Klrd1, Lage3, Lcn2, Lhb, Lins1, Lmod1, Lrrc47, Ltf, Lyl1, Lysmd1, Mapkapk2, Max, Maz, Mmp9, Mn1, Msrb2, Mtch1, Naa10, Nat9, Ncln, Ndrg4, Ndufa11, Ndufaf3, Necab2,
Nhp2, Nkg7, Nphs1, Nr2f6, Nsfl1c, Nudt3, Oc90, Optc, Ostf1, Pard6a, Patl2, Pdhx, Pdlim2, Pef1, Pelo, Per1, Pfkl, Pgls, Plekha7, Plppr3, Pold2, Ppp1r10, Ppp1r11, Ppp1r16b, Ppp1r37,
Ppp2r5d, Ppp4c, Prg2, Prkcq, Prr5, Prss22, Prss36, Prx, Psenen, Psmb9, Ptprcap, Qpct, R3hcc1, Rabggta, Rbm20, Rcc1l, Relt, Rgl1, Ring1, Rnd1, Rnf5, Rpp25l, Rrp36, Sco2, Scube2,
Sdc4, Sec14l2, Sgsm2, Sh3gl1, Shpk, Slc12a4, Slc15a1, Slc22a16, Slc25a45, Slc26a6, Slc35d3, Slc46a3, Slc50a1, Slc9a1, Smim5, Smtn, Snhg12, Snx8, Spata2l, Spns1, Spr, Ssna1, Stxbp2, Svep1, Tacstd2,
Tesk1, Tex264, Tfeb, Timm13, Tk1, Tmem119, Tmem134, Tmem256, Tmem40, Tnrc6c, Tomm34, Traf7, Tsacc, Tsen54, Tslp, Tuba8, U2af1l4, Unc119, Usf2, Usp5, Vars1, Vgll2, Vps37b, Wdsub1, Whr1,
Xtbd1, Yars1, Yif1b, Znrf3

Down-regulated or lower (128):
- Abca1 (ATP-binding cassette, sub-family A member 1)
- Actrt1 (actin-related protein T1)
- Adam32 (a disintegrin and metallopeptidase domain 32)
- Akap14 (A kinase anchor protein 14)
- Anxa13 (annexin A13)
- Armc2 (armadillo repeat containing 2)
- Asgr2 (asialoglycoprotein receptor 2)
- Atf3 (activating transcription factor 3)
- Aurkc (aurora kinase C)
- Best1 (bestrophin 1)
- Bex1 (brain expressed X-linked 1)
- Brwd3 (bromodomain and WD repeat domain containing 3)
- C1qb (complement component 1, q subcomponent, beta polypeptide)
- Ccdc122 (coiled-coil domain containing 122)
- Ccdc90b (coiled-coil domain containing 90B)
- Cd5l (CD5 antigen-like)
- Cd69 (CD69 antigen)
- Cd96 (CD96 antigen)
- Ceacam20 (CEA cell adhesion molecule 20)
- Cep290 (centrosomal protein 290)
- Cfh (complement component factor h)
- Cobll1 (Cobl-like 1)
- Cox7a1 (cytochrome c oxidase subunit 7A1)
- Cpn2 (carboxypeptidase N, polypeptide 2)
- Cxcl2 (C-X-C motif chemokine ligand 2)
- Ahrr (aryl-hydrocarbon receptor repressor)
- Dcaf4 (DDB1 and CUL4 associated factor 4)
- Defa4 (defensin, alpha, 4)
- Depdc7 (DEP domain containing 7)
- Dgki (diacylglycerol kinase, iota)
- Dusp1 (dual specificity phosphatase 1)
- Dzank1 (double zinc ribbon and ankyrin repeat domains 1)
- Egr1 (early growth response 1)
- Egr2 (early growth response 2)
- F12 (coagulation factor XII (Hageman factor))
- Fam151b (family with sequence similarity 151, member B)
- Fam3b (FAM3 metabolism regulating signaling molecule B)
- Fam50b (family with sequence similarity 50, member B)
- Fas (Fas cell surface death receptor)
- Fbxw10 (F-box and WD-40 domain protein 10)
- Fmn2 (formin 2)
- Fos (Fos proto-oncogene, AP-1 transcription factor subunit)
- Foxd4 (forkhead box D4)
- Fpgt (fucose-1-phosphate guanylyltransferase)
- Gbp2 (guanylate binding protein 2)
- Ggh (gamma-glutamyl hydrolase)
- Gorab (golgin, RAB6-interacting)
- Gpnmb (glycoprotein (transmembrane) nmb)
- Gpr15 (G protein-coupled receptor 15)
- Gsta1 (glutathione S-transferase, alpha 1 (Ya))
- H2bc4 (H2B clustered histone 4)
- H3c7 (H3 clustered histone 7)
- Haao (3-hydroxyanthranilate 3,4-dioxygenase)
- Hic1 (hypermethylated in cancer 1)
- Hlcs (holocarboxylase synthetase (biotin- [propriony-Coenzyme A-carboxylase (ATP-hydrolysing)] ligase))
- Hspa1l (heat shock protein 1-like)
- Ier3 (immediate early response 3)
- Ifi209 (interferon activated gene 209)
- Ifit1 (interferon-induced protein with tetratricopeptide repeats 1)
- Ifit3 (interferon-induced protein with tetratricopeptide repeats 3)
- Jph4 (junctophilin 4)
- Jun (Jun proto-oncogene, AP-1 transcription factor subunit)
- Kazald1 (Kazal-type serine peptidase inhibitor domain 1)
- Kcnq1 (potassium voltage-gated channel, subfamily Q, member 1)
- Klk10 (kallikrein related-peptidase 10)
- Lgals3 (lectin, galactose binding, soluble 3)
- Lpl (lipoprotein lipase)
- Lrp4 (low density lipoprotein receptor-related protein 4)
- Lrrc58 (leucine rich repeat containing 58)
- Mageb3 (MAGE family member B3)
- Map6 (microtubule-associated protein 6)
- Marco (macrophage receptor with collagenous structure)
- Mboat2 (membrane bound O-acyltransferase domain containing 2)
- Mmp8 (matrix metallopeptidase 8)
- Ms4a7 (membrane-spanning 4-domains, subfamily A, member 7)
- Mybph (myosin binding protein H)
- Mycn (Mycn proto-oncogene, bHLH transcription factor)
- Myo3a (myosin IIIA)
- Nckap1 (NCK-associated protein 1)
- Nckap5 (NCK-associated protein 5)
- Neurl3 (neuralized E3 ubiquitin protein ligase 3)
- Nfkbiz (nuclear factor of kappa light polypeptide gene enhancer in B cells inhibitor, zeta)
- Nkapl (NFKB activating protein-like)
- Nqo1 (NAD(P)H dehydrogenase, quinone 1)
- Nts (neurotensin)
- P2ry13 (purinergic receptor P2Y, G-protein coupled 13)
- Pde8a (phosphodiesterase 8A)
- Pde8b (phosphodiesterase 8B)
- Pex12 (peroxisomal biogenesis factor 12)
- Pgbd1 (piggyBac transposable element derived 1)
- Pgk2 (phosphoglycerate kinase 2)
- Pigm (phosphatidylinositol glycan anchor biosynthesis, class M)
- Pinlyp (phospholipase A2 inhibitor and LY6/PLAUR domain containing)
- Pla2g7 (phospholipase A2, group VII (platelet-activating factor acetylhydrolase, plasma))
- Ptgs2 (prostaglandin-endoperoxide synthase 2)
- Rgs1 (regulator of G-protein signaling 1)
- Rhbdf1 (rhomboid 5 homolog 1)
- Rsad2 (radical S-adenosyl methionine domain containing 2)
- Rtl3 (retrotransposon Gag like 3)
- Scin (scinderin)
- Sdr42e1 (short chain dehydrogenase/reductase family 42E, member 1)
- Serpine2 (serine (or cysteine) peptidase inhibitor, clade E, member 2)
- Sft2d3 (SFT2 domain containing 3)
- Sh2d4a (SH2 domain containing 4A)
- Slc18b1 (solute carrier family 18, subfamily B, member 1)
- Nat2 (N-acetyltransferase 2 (arylamine N-acetyltransferase))
- Smco3 (single-pass membrane protein with coiled-coil domains 3)
- Spint1 (serine protease inhibitor, Kunitz type 1)
- Stk3 (serine/threonine kinase 3)
- Styxl1 (serine/threonine/tyrosine interacting-like 1)
- Tecrl (trans-2,3-enoyl-CoA reductase-like)
- Tekt2 (tektin 2)
- Tgfbi (transforming growth factor, beta induced)
- Tjp1 (tight junction protein 1)
- Tlr1 (toll-like receptor 1)
- Tlr7 (toll-like receptor 7)
- Tmeff1 (transmembrane protein with EGF-like and two follistatin-like domains 1)
- Tmem53 (transmembrane protein 53)
- Trhde (TRH-degrading enzyme)
- Trpa1 (transient receptor potential cation channel, subfamily A, member 1)
- Tspan6 (tetraspanin 6)
- Tspyl4 (TSPY-like 4)
- Vwa1 (von Willebrand factor A domain containing 1)
- Vwf (Von Willebrand factor)
- Wdr5b (WD repeat domain 5B)
- Zbtb33 (zinc finger and BTB domain containing 33)
- Zc4h2 (zinc finger, C4H2 domain containing)
- Zmat3 (zinc finger matrin type 3)

Study: GSE22434
